Gene list: Transriptional Recovery Fbxw7 Counterpart GSE57397 1
Species: Homo sapiens
Database: Enrichr library RNAseq Automatic GEO Signatures Human
Study: GSE57397
Set type: genes differentially expressed between conditions of a GEO RNA-seq study

Up-regulated or higher (250):
ABCE1, AC255361.1, AGAP12P, AGRN, ANKIB1, ANTXR2, ANXA10, AOAH, AQR, AREG, ARRDC3, ATAD3B, AURKAIP1, B3GALT1, BHLHE40, BLTP3A, BMP2, BMP4, BTG2, BTG3, C1orf174, C6orf62, CAMK1, CAPZB, CCAR1,
CCN1, CCNE1, CDK11A, CDK11B, CDK6, CDKN1A, CENATAC, CHPT1, CKMT1B, COL17A1, COL9A3, CPSF7, CSMD3, CSTF3, CTD-3074O7.11, CYP24A1, DARS2, DCLK1, DDX10, DDX3Y, DGKI, DHRS2, DKK1, DLC1, DNAH2,
DNAJA1, DNAJB4, DNAJC10, DNAJC11, DNAJC2, DNAJC3, DUSP2, DUSP4, DUSP5, ECSIT, EGR1, EGR3, EIF1AY, ELOA, EMC1, EXOSC10, F3, FBXO42, FGFBP1, FMNL3, FSTL5, FXR2, GAL, GALE, GARIN5A,
GLIS3, GLS, GPR183, GREB1L, GUCY1A2, HARS2, HBEGF, HES4, HNF4A, HP1BP3, HTR7, ID3, IFFO2, IGFBP6, IREB2, IRS1, JAG1, JUNB, KAZN, KCNH8, KDM5D, KLF4, KLK11, KRT15, KRT23,
KRT39, KRT6A, KRT81, KRTAP2-3, LAMA2, LARGE1, LILRA6, LIN9, LMO7, LRRC47, LVRN, LYPLA2, LZIC, MAFF, MANF, MAPK8IP2, MARCKSL1, MBD4, MORC2, MRM1, MRTO4, MSX1, MUC13, NADK, NAV3,
NEB, NECTIN3, NECTIN4, NMU, NOL9, NOP2, NPIPB9, NPNT, NR2F2, NR4A1, NR4A2, NR5A2, NRG1, NUAK2, NUP107, PDE4D, PDE8A, PER1, PER3, PFAS, PHF13, PHLDB2, PIGG, PIP4K2A, PLAUR,
PLCXD1, PLCXD2, PLK2, PLK3, PLPP3, PODXL2, PPP2R3B, PRF1, PRKY, PROSER2, PSME4, PTP4A1, PWWP3B, RDH10, RNF43, RP11-15E1.6, RP11-561B11.2, RP11-74E24.2, RPS4Y1, RRP15, RRP8, RTL5, RUNX2, SAFB2, SATB2,
SDHB, SEMA3A, SEMA3C, SERPINB5, SEZ6L2, SGK1, SH3RF2, SKI, SLC25A6P2, SLC2A1, SLC30A10, SLC5A5, SLC6A13, SLF2, SMC3, SMN2, SNAP25, SPATA18, SPRR2D, SRGAP1, STC1, STXBP6, SUPT5H, SYTL2, TAC3,
TBPL1, TFRC, TIGAR, TIMM10B, TIMM17B, TIMP3, TINAGL1, TM2D1, TM4SF18, TMED7-TICAM2, TMEM200A, TMEM201, TMSB4Y, TNFRSF6B, TNFSF18, TNFSF4, TNFSF9, TNKS2, TPP1, TRIB2, TSHZ1, TUBB2A, TXLNGY, UBE2J2, UBE2L4,
UBE4B, UBIAD1, UNC5C, USP9Y, UTP20, UTRN, UTY, VAMP3, VASP, VCAN, VMA12, VTI1A, VWA3A, WLS, WNK2, WNT16, WNT3A, WWC2, XXBAC-BPG111L9.8, YLPM1, ZBED2, ZC3H11B, ZDHHC2, ZFP36, ZFY

Down-regulated or lower (250):
CLDN4, KAT14, BSPRY, VDR, MAML2, TOM1L2, PIK3R1, FZD1, LRP10, BOP1, IQANK1, MAP2, ADGRF1, CACNA1G, PCYOX1L, PSD4, PKP3, AC009060.2, TNS2, NPIPB6, UPP1, NRP1, ATP8B1, FYN, FBXL20,
PTP4A3, MEIOSIN, KLF2, TRIOBP, ADGRG1, ARHGAP42, CDH1, CSPG4, MEF2C, TMC4, ZNF623, ASAP1, EPN3, CASP4, CGN, ZNF320, SPG11, ZNF440, PLAU, DENND3, ZNF227, AHNAK, MAVS, PRSS8, PALLD,
VGF, CCHCR1, SYNE3, SCAF4, SLC1A3, ZNF264, ABLIM2, RBBP8NL, ABCC3, EHF, NIPAL3, BMP8B, FZD6, AP2A2, SLC23A2, SAT1, SNTB1, C1RL, APBB2, SLC46A1, RASSF2, SMOX, CCNE2, MEIS3, ZKSCAN1,
EVI5L, LIPH, RNF213, TMOD2, ELFN2, RP11-123K3.4, CPVL, OLFML2A, TRIM2, JUP, SLFN5, MUC12, TP53, SMPDL3B, SYNE2, TCP11L2, GIGYF2, CRYBG1, RHOBTB3, TENM3, C8orf44-SGK3, ZNF629, SQLE, AXL, ZNF304,
OXR1, EPN1, ARSD, ALDH1A3, ULK4P3, PAIP2B, KIAA1217, SESN3, CNN2P4, ZNF780B, CGREF1, ARHGAP18, DEPTOR, BLVRB, SLC33A2, GRHL2, ZFTRAF1, NR2F1, PKIB, THEM6, PPARGC1B, TIGD5, LAMB1, FAM90A1, KLF7,
C6orf132, MTHFD1, ZNF704, PPP1R13L, AARSD1, NOTCH3, ZNF45, NQO1, SMAD3, REEP6, GDA, TRIM38, SMIM3, UBR5, SMURF2, SYNPO, ZNF280A, FBXW7, ETV5, ZNF16, SECTM1, PRSS3, FYCO1, ILDR2, ZNF250,
BAZ2B, TNIK, RSPH3, CAPN6, NDRG1, MYOM3, GNAL, RING1, TJP3, MAL2, PSKH1, KIAA0513, ACAT2, KCNH3, IGSF9, TUBA1A, PDCD4, SCNN1A, CABLES2, CBX6, IRF9, ADAM15, MXD4, MAML3, RBMS2,
ESRP1, STING1, KIAA0040, PCK2, TRIM72, NBDY, B3GNT3, GLI4, FAM13B, VPS28, PTPRE, DHRS3, ATXN1, ASS1, ZHX1, MBNL2, GAK, PGPEP1, CYP4F11, TIAM1, ZNF557, KCNMB4, MAP1B, ZBED3, ANKRD22,
ABCA3, ALDOC, PPL, NFATC2, GFY, MBOAT7, ZFP90, BZW2, PROM2, PNPLA6, CAV2, MACC1, ITPKB, BNIP3L, CLDN3, H1-0, S100A14, CAV1, ZNF251, MAPRE3, AC245100.1, ARAF, MELTF, HOMEZ, ABLIM3,
MYL12BP3, AHNAK2, TRNP1, DDX50, RP11-146B14.1, CPS1, PIP5K1C, MTUS1, PYCR3, LIMA1, TSC22D3, SAMD12, ENC1, FBXO41, NPC2, PEG10, CA12, MBP, PTK2, GNAZ, SHANK3, ASNS, COPA, PPFIBP1, LGALS1
